Organism: Homo sapiens
Source: Harmonizome dataset LINCS L1000 CMAP CRISPR Knockout Consensus Signatures
Set type: gene perturbation
Association: gene-gene associations by differential expression of gene A following perturbation of gene B
Measurement: gene expression by L1000 assay

Increased expression (248):
PDGFC, ALCAM, CPA3, RNASE1, ADIRF, EVI2A, BASP1, SCGB1D2, TXNDC9, TIMM9, SRGN, TBC1D9, RPA3, DDAH1, LY96, CD40, TIMM22, ARNT2, ARHGAP29, CHIC2, TPSAB1, SPOCK1, CD69, KRT23, CD52,
ZBTB18, PCP4, COMMD8, FCGR2B, SAMSN1, CXCL13, BTK, CDC42EP3, AKR7A2, TMEM106B, TFPI, EAF2, NPC2, TFEC, TXLNA, MSMO1, CRYM, TEX30, GJA1, RBX1, MS4A1, MCTP1, GLS, RNASE6, ADAM9,
DCXR, DKK1, MRPL13, EIF1AY, HERPUD1, CEP15, APOBEC3G, SLC15A2, GALNT1, BNIP3, VTCN1, BLNK, HNMT, GCA, ACP5, SMYD3, BET1, PRG2, DAB2, CLC, COXFA4, ANPEP, KRT7, HPGD, SULT1C2,
RAB38, PAPSS2, APOC1, H2AC8, FASTKD3, GSAP, THY1, CCNA1, MNAT1, ACSL4, MIOS, TCEAL1, FTH1, RHOBTB1, SGMS1, TMEM165, ISG15, ENPP4, CNN3, ANXA1, PPP2R3C, H2BC12, NSL1, NXT2, ORC4,
PLEKHF2, SMURF2, NNMT, EREG, MYB, ZNF395, H1-2, PCLO, CEACAM6, ORC1, IFIT1, SLCO4C1, TCEAL9, DNAJB9, CIAO3, AP3S1, ARMCX5, AMIGO2, CTSH, GUCY1B1, TPST2, WASHC4, PRKACB, BCL2A1, PLPPR1,
CLEC2B, CSF2RB, CYP1B1, SOCS5, SUB1, DPM3, GPNMB, ATP5MJ, PDP1, ZNHIT3, IFI27, H2AC6, GATM, PENK, IFI6, NRGN, SH3BGRL, SPART, RNASE2, CRIM1, NDP, DCK, FST, RNF167, MFF,
CCL18, VCAM1, SCGB2A2, CXCL11, PPP1R3C, MTCL1, GOLPH3L, PLA2G4A, COX7B, CEL, SNRPG, PFDN5, CDK14, UQCR11, LST1, COMP, SYT1, RNF19B, ACSM3, ENPP2, TFB2M, CAPZA2, CD86, CTBS, FKBP4,
PFDN4, GNG11, PHTF2, H2BC5, DRAM1, MS4A3, MICAL2, CD48, TNNT1, IFI44, ZEB1, DOCK4, INSIG2, ACSL1, TNFAIP8, NEFH, GALNT10, RIT1, SLC17A3, HK1, KCNN4, SCGB1A1, ADORA2B, SLCO4A1, SDHAF3,
MCUB, ATF1, P4HA1, PSTPIP2, CCL4, OSBPL8, ERI2, RAB11FIP2, SLC7A8, MGAM, PLA2G7, IFI44L, SNRPD2, EMX2, ALOX15B, UXT, DLEU1, LRRC17, MGAT2, TFAP2A, TSPAN5, HHEX, ABHD10, IDI1, C1D,
MCTS1, SNX6, TIMP3, EEF1E1, DACH1, COA3, INSIG1, SEC24A, SHB, GLUD1, CYP51A1, PTK7, HLA-DMB, ITGB3BP, NFATC3, ARMCX6, ENC1, MERTK, SLFN12, F5, MRPL57, TTC33, NPRL2

Decreased expression (249):
XPO7, CHAC1, C3, NUDT9, ETFB, LGALS3BP, MAGEA3, AQP3, SFRP1, CXCL8, GNAS, CXCL5, PTCH1, NRN1, ARID4A, SERPINB5, CYBA, NELL2, TCF7, RET, COL9A3, U2AF1, GPM6B, ASS1, RGS5,
FN1, DDX21, CASP7, TIMP4, IKBKE, ITM2A, MLXIP, LY6D, TENT5A, MAGEA12, CDH1, COL6A1, STAT3, AKR1B10, SERPINB4, CXADR, ITGA6, HACD1, GPC3, MFAP4, MEN1, KLF4, TFF1, FCGBP, RTN4,
THBS4, C1R, WNK1, FABP5, FABP7, ETS2, CX3CR1, EEIG1, CLTB, ACTG2, LEF1, AMDHD2, HSPA1A, FMO2, KLK10, LAMA2, ADGRE5, TMEM255A, C7, CEBPB, KLK11, PITX1, SRSF1, VLDLR, TRIM44,
PI3, REEP1, SMC1A, FHL1, RBPMS, GAL, DSG3, NES, CCNB1, RHOBTB3, SULT1A1, EPCAM, LRP4, GAS1, UBE2G2, CALCA, AKR1C2, NPTXR, SASH1, SERINC5, NID1, COLGALT2, TGFBR3, SELENBP1, TCP1,
HNRNPA2B1, CDC20, HNRNPAB, SERPINB3, XIC, HNRNPD, DMD, RUNX3, NOLC1, ERAP2, TUBB2A, APOA2, HNRNPM, ATP1A1, KLF6, FGFBP1, PCSK1, ZMAT3, EIF4H, MKNK2, UBE2S, PLIN3, TADA2A, C1S, MAN1C1,
PIM1, NAAA, ABCA8, EIF2S3, IL32, KYNU, TRPA1, PKD1P1, TOMM20, ADH1B, FEZ1, RRS1, COBL, CARHSP1, PHLDA1, IGSF3, CDK2AP1, SLC2A1, JAK1, SYNM, RBM34, CPEB1, LAD1, FNBP1, ECPAS,
KLK13, SORBS1, LARP1, POU4F1, MRC2, AKR1C1, PPP1R1A, AEBP1, SORBS3, ARHGAP32, CORO1A, MPDZ, DES, PAMR1, FAXDC2, ZIC1, A2M, ESRP1, IGFBP5, H2AX, LAMA3, NIBAN1, RPS6KA1, F3, UBXN7,
SOBP, CCND3, TSPAN8, BAG1, GSTP1, ARPC1B, ADM, LMO2, SYNE2, PGD, ARL14, EDNRB, MATN2, CD99, CD14, HNRNPA1, CXCL12, ATF4, NASP, EDF1, ST8SIA1, TRAF3IP2, TARBP1, GALNT2, TGFB3,
C1RL, PLK1, PRDX2, LASP1, MTUS1, H1-10, MSX1, COL6A3, ZNF160, MAST4, LEFTY1, MICAL1, TUBB4B, QPRT, ATF3, LRRC41, PLA2G2A, TGFBI, NRCAM, PERP, CBS, TMOD1, EIF6, CD247, OPHN1,
PRPH, ZYX, PNN, LAMB1, CCND1, NID2, ALDH3B1, SLPI, PLCG1, MINDY1, HOXC6, PLBD1, ABCG2, ATP1A2, G0S2, BMP2, RRAD, S100B, DGAT1, AKIRIN1, MCAM, MSLN, TNFRSF21, GANAB

Set: ATP8B2
ATPase, aminophospholipid transporter, class I, type 8B, member 2. The protein encoded by this gene belongs to the family of P-type cation transport ATPases, and to the subfamily of aminophospholipid-transporting ATPases. The aminophospholipid translocases transport phosphatidylserine and phosphatidylethanolamine from one side of a bilayer to another. Alternatively spliced transcript variants encoding different isoforms have been identified. [provided by RefSeq, Jul 2008] (NCBI Entrez Gene Database, 57198)
Link: https://ncbi.nlm.nih.gov/gene/57198
